CPC006 PC3 24H-pkcbeta inhibitor-10.0
Homo sapiens, Enrichr library LINCS L1000 Chem Pert

Set type: genes differentially expressed after treatment with a drug or compound
Resource: https://clue.io/

Up-regulated or higher (13):
APBB2 ARHGAP26 ATP2A3 CDK16 COPZ2 ERVMER34-1 FAM53B HDC MTCL1 RSU1 SMYD3 TFAP2A TP53BP2

Down-regulated or lower (14):
ABR, AK2, AKT1, BIRC3, CD7, CDKN2D, CLN5, CXXC1, DHX38, DPT, EML3, PSMA7, SHTN1, SMG7-AS1
